# ethisterone-2326

Organism: Homo sapiens
Source: Harmonizome dataset CMAP Signatures of Differentially Expressed Genes for Small Molecules
Set type: small molecule perturbation
Association: gene-small molecule associations by differential expression of gene following small molecule perturbation
Measurement: gene expression by microarray

Increased expression (99):
ACKR5, AIF1, AIM2, ANGPTL2, APC, APOBEC3C, ARC, ASB1, ATG10, ATP1B2, BCKDHB, BCL2L10, BTN3A1, CADM3, CAMK4, CCL19, CCT8, CD8A, CEACAM1, CHRNA9, CLCA1, CR1, CRKL, CYP19A1, CYP2A7,
CYP3A5, DRD1, EPOR, EPS8L3, ERP44, FADS2, FAXDC2, FCMR, FUT6, GABRQ, GLI2, GMPR, GP1BA, GSTT4, H2BC13, HIVEP3, IHH, IL2RB, ITGB3, ITGB5, JAK3, KLK8, KREMEN2, KRT83, LIMCH1,
LINC00216, LINC03124, LRIG1, LZTS3, MC2R, MMP25, NALF1, NME5, NR4A1, NRF1, NUP54, OCA2, OLFML2B, PLCD1, PLEKHG3, PLTP, PRLR, PRPH2, PSG6, PTAFR, PTPRCAP, RALGPS2, RASSF2, RBFA, RPS3A,
SARM1, SERPINA4, SH2D2A, SIRT4, SLCO1C1, SMR3A, SPAM1, SRCAP, SRRT, ST3GAL2, STK17A, TBL1Y, TBX6, TBXT, TFR2, TM4SF5, TRIM29, VIL1, VIPR1, WDR62, ZC3H7B, ZFP64, ZNF286A, ZNF695

Decreased expression (97):
SULT4A1, KCNN4, VIM, KIAA0319L, FRMPD1, LRRC37BP1, EMID1, KDM8, HP1BP3, ERN1, EEF2KMT, LTC4S, EDEM1, SCN10A, AUTS2, ADAMTS20, DNAJA4, CD79B, CTSF, SIPA1, GABBR1, RPL10L, B3GNT3, PTK6, CDADC1,
ARHGAP5, CSF1R, MTNAP1, ONECUT1, HNRNPA3P1, SPEF1, KCNA6, TBKBP1, DIXDC1, GRM6, SECTM1, HPX, PIK3R5, PREX2, CRMP1, PLEKHO2, AGBL2, KCNS1, POLL, GABRA2, IL2, SLC7A2, CYP2R1, CBX8, CNKSR1,
RAB33A, CORT, OVOL1, IL36A, DYRK3, FBXL2, KCNA5, KEL, GPR176, MIP, MYOC, MACF1, ZDHHC14, RNF39, FAM110B, MTA2, MRPL41, ROBO3, GSTT1, ONECUT2, BCORL1, CBLIF, KLHL25, GPRIN2, PGBD5,
GPR85, PRDM16, CORO7, ELOVL4, ABCC2, IFT140, YPEL1, PDK1, OR7E47P, ZSWIM1, STARD8, AKR1B10, ZNF10, ATOSB, FBXO2, TARP, SMA4, NT5M, EFNA3, GUCY1B2, KLK15, LHX1
